Opipramol
Homo sapiens, Enrichr library LINCS L1000 Chem Pert Consensus Sigs

Set type: genes differentially expressed after treatment with a drug or compound
Resource: https://maayanlab.cloud/sigcom-lincs/#/Download

Up-regulated or higher (247):
ABCB1, ABCB6, ABLIM1, ACAT2, ACKR3, ACO1, ACTG2, ACTN1, ADGRL2, ADGRL3, AGT, AHNAK2, ALDOC, AMPH, APMAP, AQP1, ARMCX2, ARMCX3, ARMCX6, ATF5, ATP1A2, ATP6V1D, AUTS2, BCHE, BCL2,
BHMT2, BICC1, BLNK, BSCL2, CALCA, CBX5, CCND3, CD163, CD200, CD320, CD34, CKAP4, CNTNAP2, COL4A1, CPNE3, CRABP1, CREB1, CRIP1, CSF1R, CTSG, CTSZ, CX3CR1, CYB5R2, CYP1A2, DAG1,
DDAH1, DDB2, DDX3Y, DLK1, DMAC2L, DMD, DPYSL3, DTX4, DUSP11, DUSP3, DZIP1, ECM1, EEF1A2, EEF1AKMT3, EFR3A, EHD2, EIF1AY, ELOVL6, ENAH, EPHA3, EPS8L2, ERBB2, ERG28, ESD, FADS2,
FASN, FGFR1, FHL1, FOXF1, G0S2, GATM, GGH, GINS2, GNAI1, GPR183, GPRASP1, GRAMD2B, GRB14, GRHPR, GRIA2, GRN, GSTA4, GSTZ1, GUCY1B1, HELLS, HMGCS1, HMOX1, HSPB7, HSPB8, HSPH1,
HYOU1, IGF1, IGF2BP3, IGFBP2, IGFBP3, IGFBP6, INHBB, INSIG1, INSR, INTS3, ISL1, ITGB2, JADE2, JAG1, JPT2, KCNJ16, KCNJ2, KCNMB1, KDM5D, LAGE3, LAPTM5, LGALS3BP, LTF, MCF2L, MCM5,
MCM6, ME1, MELK, METRN, MID1, MMP9, MN1, MPPED2, MSMO1, MTA1, MTHFD1, MYH11, MYLK, NAP1L2, NCOA2, NDFIP1, NEFH, NKX3-1, NR1H2, NUCB1, NUCB2, OLFML3, OPHN1, P4HB, PAM,
PARP2, PBX1, PDE8B, PDGFD, PDIA6, PENK, PIK3R1, PITX1, PJA2, PLAC8, PLCB4, PLEK, PLOD2, PLVAP, PRKDC, PROM1, PRPF8, PRUNE2, PSMD10, PTGIS, PTPRE, PXMP2, RAB2A, RBPMS, RCN1,
RNF38, RPS4Y1, RTN2, S100A12, SACS, SALL1, SAMD4A, SCD, SCD5, SCGB2A1, SCRG1, SELENBP1, SEZ6L2, SF3A2, SLC17A3, SLC24A3, SLC30A1, SLC38A1, SLC3A1, SLC7A1, SLC7A5, SLCO1B3, SLITRK5, SMAD1, SMARCA1,
SMTN, SNX7, SORBS1, SORBS2, SORL1, SPINK2, SPP1, SQLE, SRSF5, STARD13, SUB1, TACC1, TENM1, TFF3, TGFBI, THAP11, TIMM22, TIMP1, TK1, TKT, TMCC1, TMEM35A, TMEM47, TNFRSF1A, TNKS,
TNS1, TNS3, TPM2, TPST2, TRIM22, TTC28, TUBA4A, TUSC3, TYMS, TYROBP, UBR4, USP9Y, VAMP1, VOPP1, WDTC1, WFS1, XBP1, ZBED2, ZFP36L1, ZMYM2, ZNF395, ZWINT

Down-regulated or lower (244):
GALC, MAP3K5, PRKAG2, CIITA, CDKN2A, COLGALT2, MT1X, PSMD3, APOBEC3G, S100A10, SLC44A4, RIPK4, ADAM10, KRT16, MYRF, NEK7, TST, ALDOB, BTK, PTGES, SPINK1, JCHAIN, VNN1, TSPAN1, FDX1,
SERPINA5, HLA-DPA1, PSIP1, ETNK1, AKAP12, NMT1, CYP4B1, MSMB, DPEP2, KLK5, DAXX, C2CD5, NCOA3, NRN1, GPM6A, CXCL5, ACSF2, TIPARP, SCGB2A2, NAMPT, MRPL42, MRPS12, EMP1, SPRR1B, BIRC3,
PI3, SORD, TPSB2, ADIRF, LDHB, APOA1, CAMK2N1, PTK2B, SNRPB, TPSAB1, BPHL, ID1, CAPN3, ALDH1A2, DHRS2, IL33R, BASP1, CD1E, GATA6, GPRC5A, PODXL, NTS, TOX3, RAB38, HLA-DRA,
KRT19, NDRG1, CXCL8, KRT6B, KRT14, CASP3, BCAS1, CD58, SLC27A2, TRMT1, LIMS1, TXNIP, RAI14, PPP1R15A, COL10A1, S100P, KDM6A, CXCR4, DMBT1, CREG1, AHCYL2, CD9, RPS26, SGPP1, MMP1,
TFRC, APOD, RARRES1, WT1, HSD17B2, SMPDL3A, TFF1, SLC6A14, HBZ, PTX3, AKR1B1, CYCS, GPC3, RAD23B, PUDP, INPP1, AREG, SINHCAF, NFKBIB, CHST2, TCL1A, ADD3, NVL, CDC25B, MCUB,
FBP1, SCGB1A1, PLAT, MMP3, HEY1, GABRP, PRKAR2B, CLTB, HK2, APPL2, KYNU, MALL, TMEM259, DUSP6, PKIG, LYPD3, AQP3, LEF1, CPVL, CLDN8, ITGB6, SLC20A1, RPS6KA5, CAST, PLA2G7,
ZDHHC11, LGALS2, TSPAN8, TCTA, GCH1, TM4SF1, FBN1, PFDN6, DUSP1, MNAT1, COQ8A, KCNN4, ALDH1A3, NOX4, MX2, IL1B, KDM3A, TIAM1, ECI2, CXCL2, MAP4K4, CXCL3, ANXA4, HLA-DQB1, SERPINI1,
DUSP9, BTG3, SAT1, EPCAM, UBE2S, ATP1B3, DAZAP2, SERPINB3, CD55, TMT1A, PDAP1, SFRP4, KLF5, CLDND1, MAPKAPK5, KRT7, LXN, CHPT1, LRRN3, GPD1L, SERPINB2, HSPD1, MAL, KRT6A, MFNG,
HSPA8, RAB9A, TOB1, TMEM230, KLK7, S100A7, TPPP3, EPAS1, RCAN1, ABHD6, MAP7, GRB7, CCN5, FABP5, MUC4, PLAAT2, HLA-DPB1, DUSP22, IL6, KRT17, RAD51C, PRNP, ABCF3, MAN1C1, S100A9,
PTPN22, E2F2, FST, TSPAN4, TPD52, IGLL1, ACAT1, GATA2, HSD11B2, DKK1, CLEC2B, PTP4A1, DNAJC12, ACLY, S100A2, HSD17B11, CXADR, STAP1, CA12
